Gene list: PF-04620110
Species: Homo sapiens
Database: Enrichr library Proteomics Drug Atlas 2023
Set type: proteins whose abundance changes after treatment with a compound
Resource: https://www.nature.com/articles/s41587-022-01539-0

Up-regulated or higher (142):
ABCF1, ABLIM2, ADGRF1, ADGRV1, ALDH1A2, ALDH1A3, ARPP19, ATP13A2, AVEN, BAK1, BOK, BTBD1, CACNA1E, CCDC112, CCDC158, CCDC167, CDC37, CFAP58, CHMP5, CKM, CLIC3, CTDSP1, CYBA, DDTL, DENND5A,
DMWD, DNPEP, DPY19L2, DPYSL5, DSCAM, DXO, EIF5A2, ELF4, ELOB, ELOC, ERH, ERICH5, ESAM, EXPH5, FAT4, FKTN, GCAT, GEMIN7, GNG5, GPBP1L1, H3C1, HBS1L, HIPK1, HNRNPA1, HNRNPU,
HRH1, HSD11B2, IER5L, IFT52, INPP5K, KDELR2, KIAA1586, KLHL22, KMT2B, LGALSL, LYST, MAP3K1, MARVELD3, MED8, MERTK, METTL8, MGA, MID2, MIF4GD, MRM2, MTA1, MTMR8, MYH15, MYO10, NAV2,
NDUFA9, NEB, NEIL1, NFKBIE, NFYA, NHP2, NOVA2, OPHN1, OTULINL, PAFAH1B3, PAH, PBLD, PCGF2, PET100, PFDN6, PGRMC1, PHLDB3, POLR2L, PPHLN1, PPT2, PRMT6, PSMD4, PUSL1, R3HDM4, RARA,
RARG, RCAN1, RPL15, RPL36A, RPL37, RPL3L, RPS27A, RPS4Y1, SATB2, SAXO6, SDR16C5, SEPTIN4, SLC12A4, SLC7A2, SPIDR, STARD4, SULF2, TBC1D12, TBX3, TCHP, TCP11L1, TEX15, TFPI, TMBIM6, TMED1,
TMEM177, TMSB10, TOMM7, TPGS2, TRAF3IP2, TRAPPC6A, TRO, TUBB4A, UBE2G2, UCHL5, WNK2, ZNF286A, ZNF35, ZNF557, ZNF692, ZNF7, ZNF799

Down-regulated or lower (146):
TFAP4, MT1X, TSSC4, PGGHG, PANK3, MYH7B, ATXN1L, REX1BD, PTK6, ZNF808, ZSCAN32, PIEZO2, RNASET2, FANCL, MATR3, ACTBL2, DUOX1, F13A1, SCD, APOBEC3G, TMEM51, MTUS2, MIGA2, FAM8A1, RMDN2,
PUM1, SOX12, TMEM41A, FBXO17, OTC, ZC3H10, LRP5, FITM2, NOL12, MRPL57, CPAP, SPATA2L, PIP, CAMKMT, OSBPL1A, MCRIP1, VAMP4, GDE1, KLHL15, CBR3, ZNF320, PPARD, PPP1R2B, CCDC66, TOB2,
RNFT2, ZNF524, FRK, DCBLD1, SERF2, RPGR, PSEN1, SPHK2, ZC3H6, CBX7, DNAJB2, C1QTNF3, USP46, KSR2, TMEM120A, ERBB3, FXR1, LARP6, AZGP1, ZBTB17, CENPT, IGFBP5, FBXO44, SLC67A1, TUBAL3,
DMD, ABAT, PPFIA3, TMEM134, DENND4A, MAF1, TTLL4, SLC6A8, PEX7, TACSTD2, SDHAF4, INPP5E, PDE7A, MBP, FN1, ZNF337, OTUD5, RPL35, SLC45A4, CLIC6, FGF2, LRRK1, SBSN, TOR2A, TMEM64,
FBF1, ATP8B2, TSPAN15, KCTD12, NR4A1, SUMF1, PGK2, MED12L, ARHGEF6, PML, ECM1, BTBD3, RNF13, PIM1, S100A14, PTPRB, CHST3, TMEM97, CYP2U1, AMOT, CEBPA, VAV1, ASTE1, RAB33B, YOD1,
POF1B, INPP5B, ZNF367, PLIN2, ANKRD26, TNFRSF10D, RYK, HSPA8, STK17A, TNFRSF12A, BMP1, PTTG1IP, SLC39A8, TNFSF9, AP4M1, ETNK2, HAL, ALG6, CCAR2, ZNF14, SMPD1
